phenoxybenzamine-5248
Homo sapiens, Harmonizome dataset CMAP Signatures of Differentially Expressed Genes for Small Molecules

Set type: small molecule perturbation
Association: gene-small molecule associations by differential expression of gene following small molecule perturbation
Measurement: gene expression by microarray

Increased expression (100):
EIF2S2 ATF3 TNFRSF10B NUPR1 MT1H SERPINH1 ZRSR2P1 CDC42EP3 NGDN PSMD11 EGR1 CXCL8 N4BP2L1 COL2A1 DHX34 TLR1 SOX9 ABCC2 MT2A SLC1A4 MT1X GEM CYP1A1 EPHA2 NR4A2
NHLH2 ENGASE MTHFD2L DDIT3 SPRY4 FOS CCN2 LARP6 RASSF1 IER5 PMAIP1 HMOX1 ZNF222 DNAJB4 NSUN6 RGS2 KCTD12 LIF RIOK3 CHAC1 GADD45A POPDC3 HERPUD1 RFPL2 FOSL1
HBEGF IRS2 RGS20 CYLD ZNF10 SMIM7 CDKN1A DUSP1 OSGIN1 SLC30A1 ALDH8A1 DDIT4 HSPA6 JMJD6 NBL1 MDM2 ERO1B SAT1 CSRP2 AKAP17A ARL4C LOC157562 MAP1LC3B SNAI2 DNAJB9
JUN NUP88 TSPYL2 FAS NR4A3 MAFG MT1E RSL1D1 MAFF PGF ETS2 NR4A1 MIR22HG IDI2-AS1 KCNAB1 SLC7A11 ADM ZNF473 ADCY7 SIK1 HBP1 DNAJB1 PPP1R15A TES MT1F

Decreased expression (98):
- ACKR3 (atypical chemokine receptor 3)
- ACTG2 (actin gamma 2, smooth muscle)
- ADGRA3 (adhesion G protein-coupled receptor A3)
- ALDH1B1 (aldehyde dehydrogenase 1 family member B1)
- ANKRD36 (ankyrin repeat domain 36)
- ARID5B (AT-rich interaction domain 5B)
- ARRB1 (arrestin beta 1)
- B3GNT1
- B3GNT3 (UDP-GlcNAc:betaGal beta-1,3-N-acetylglucosaminyltransferase 3)
- BAP1 (BRCA1 associated deubiquitinase 1)
- BCL11B (BCL11 transcription factor B)
- BRINP3 (BMP/retinoic acid inducible neural specific 3)
- C14orf93 (chromosome 14 open reading frame 93)
- CCNO (cyclin O)
- CENPF (centromere protein F)
- CEP97 (centrosomal protein 97)
- CLCN5 (Cl-/H+ antiporter 5)
- CLUHP3 (CLUH pseudogene 3)
- CNNM4 (cyclin and CBS domain divalent metal cation transport mediator 4)
- COPZ2 (coat protein complex I subunit zeta 2)
- DACH1 (dachshund family transcription factor 1)
- DFFB (DNA fragmentation factor subunit beta)
- DOCK1 (dedicator of cytokinesis 1)
- DOCK4 (dedicator of cytokinesis 4)
- E2F8 (E2F transcription factor 8)
- EFNA4 (ephrin A4)
- EML4 (EMAP like 4)
- ERCC6L (ERCC excision repair 6 like DNA helicase)
- FBXO5 (F-box protein 5)
- FER (FER tyrosine kinase)
- FRK (fyn related Src family tyrosine kinase)
- GALNT12 (polypeptide N-acetylgalactosaminyltransferase 12)
- GAN (gigaxonin)
- GATA4 (GATA binding protein 4)
- GCNT1 (glucosaminyl (N-acetyl) transferase 1)
- GHR (growth hormone receptor)
- GLI3 (GLI family zinc finger 3)
- GNL3LP1 (G protein nucleolar 3 like pseudogene 1)
- GTF2A1 (general transcription factor IIA subunit 1)
- GTF2I (general transcription factor IIi)
- GTF3C5 (general transcription factor IIIC subunit 5)
- GUSBP3 (GUSB pseudogene 3)
- H1-0 (H1.0 linker histone)
- H1-3 (H1.3 linker histone, cluster member)
- H4C6 (H4 clustered histone 6)
- HLA-DRB1 (major histocompatibility complex, class II, DR beta 1)
- HMGB3 (high mobility group box 3)
- HMGB3P1 (high mobility group box 3 pseudogene 1)
- IFI6 (interferon alpha inducible protein 6)
- IGSF3 (immunoglobulin superfamily member 3)
- JAK2 (Janus kinase 2)
- JARID2 (jumonji and AT-rich interaction domain containing 2)
- KIF18A (kinesin family member 18A)
- KIF20B (kinesin family member 20B)
- KLHL28 (kelch like family member 28)
- LGR4 (leucine rich repeat containing G protein-coupled receptor 4)
- LIN7A (lin-7 cell polarity scaffold A)
- LINC00597 (long independently transcribed non-coding RNA 597)
- LMNB1 (lamin B1)
- LRIG1 (leucine rich repeats and immunoglobulin like domains 1)
- LTBP1 (latent transforming growth factor beta binding protein 1)
- MAGI1 (membrane associated guanylate kinase, WW and PDZ domain containing 1)
- MAP3K1 (mitogen-activated protein kinase kinase kinase 1)
- MBNL3 (muscleblind like splicing regulator 3)
- MEGF9 (multiple EGF like domains 9)
- MEIS1 (Meis homeobox 1)
- MGC12488
- MLLT3 (MLLT3 super elongation complex subunit)
- NECTIN3 (nectin cell adhesion molecule 3)
- NT5DC3 (5'-nucleotidase domain containing 3)
- OR2B6 (olfactory receptor family 2 subfamily B member 6)
- PACSIN3 (protein kinase C and casein kinase substrate in neurons 3)
- PKIA (cAMP-dependent protein kinase inhibitor alpha)
- PLEKHA6 (pleckstrin homology domain containing A6)
- PRR15L (proline rich 15 like)
- PSRC1 (proline and serine rich coiled-coil 1)
- RAB30 (RAB30, member RAS oncogene family)
- RABGAP1L (RAB GTPase activating protein 1 like)
- RALGPS2 (Ral GEF with PH domain and SH3 binding motif 2)
- RFTN1 (raftlin, lipid raft linker 1)
- RGS19 (regulator of G protein signaling 19)
- RNF170 (ring finger protein 170)
- RPL10L (ribosomal protein L10 like)
- RPUSD2 (RNA pseudouridine synthase domain containing 2)
- RSRC1 (arginine and serine rich coiled-coil 1)
- SLC27A6 (solute carrier family 27 member 6)
- SOX12 (SRY-box transcription factor 12)
- SRD5A3 (steroid 5 alpha-reductase 3)
- SSBP2 (single stranded DNA binding protein 2)
- SUOX (sulfite oxidase)
- SUPT3H (SPT3 homolog, SAGA and STAGA complex component)
- SUV39H2 (SUV39H2 histone lysine methyltransferase)
- TANC2 (tetratricopeptide repeat, ankyrin repeat and coiled-coil containing 2)
- TBL1XR1 (TBL1X/Y related 1)
- TRPS1 (transcriptional repressor GATA binding 1)
- TTC28 (tetratricopeptide repeat domain 28)
- TXNIP (thioredoxin interacting protein)
- VAV3 (vav guanine nucleotide exchange factor 3)
